Experiment: TSHZ3 SIRNA MCF7 HUMAN GSE79586 RNASEQ DOWN
Species: Homo sapiens
Database: ChEA3 benchmark signatures
Content: genes that go down after a single transcription factor is knocked out, knocked down or overexpressed (GEO study)

Genes (130):
- TXN (thioredoxin)
- SLC22A5 (solute carrier family 22 member 5)
- PPT1 (palmitoyl-protein thioesterase 1)
- TCP1 (t-complex 1)
- RPS8 (ribosomal protein S8)
- MT-ND4 (mitochondrially encoded NADH dehydrogenase 4)
- RAD23B (RAD23 nucleotide excision repair protein B)
- MORF4L1 (mortality factor 4 like 1)
- TMBIM6 (transmembrane BAX inhibitor motif containing 6)
- S100A11 (S100 calcium binding protein A11)
- GNS (glucosamine (N-acetyl)-6-sulfatase)
- RPL35A (ribosomal protein L35a)
- PDIA3 (protein disulfide isomerase family A member 3)
- MYOF (myoferlin)
- RPL23A (ribosomal protein L23a)
- GPRC5A (G protein-coupled receptor class C group 5 member A)
- CCNG1 (cyclin G1)
- KRT18 (keratin 18)
- MT-ATP8 (mitochondrially encoded ATP synthase 8)
- TPM4 (tropomyosin 4)
- EIF1 (eukaryotic translation initiation factor 1)
- S100A10 (S100 calcium binding protein A10)
- HSPA5 (heat shock protein family A (Hsp70) member 5)
- PERP (p53 apoptosis effector related to PMP22)
- PFDN4 (prefoldin subunit 4)
- SERP1 (stress associated endoplasmic reticulum protein 1)
- MT-CYB (mitochondrially encoded cytochrome b)
- MORF4L2 (mortality factor 4 like 2)
- BAMBI (BMP and activin membrane bound inhibitor)
- PTGES3 (prostaglandin E synthase 3)
- G6PD (glucose-6-phosphate dehydrogenase)
- RPL31 (ribosomal protein L31)
- SKP1 (S-phase kinase associated protein 1)
- TRAM1 (translocation associated membrane protein 1)
- PKM (pyruvate kinase M1/2)
- HSPD1 (heat shock protein family D (Hsp60) member 1)
- ELOVL5 (ELOVL fatty acid elongase 5)
- EPCAM (epithelial cell adhesion molecule)
- RPL39 (ribosomal protein L39)
- KYNU (kynureninase)
- RPS27 (ribosomal protein S27)
- FTH1 (ferritin heavy chain 1)
- MT-CO2 (mitochondrially encoded cytochrome c oxidase II)
- XBP1P1 (X-box binding protein 1 pseudogene 1)
- KRT8 (keratin 8)
- KRT80 (keratin 80)
- TMSB4X (thymosin beta 4 X-linked)
- TOB1 (transducer of ERBB2, 1)
- PRDX1 (peroxiredoxin 1)
- MAPK6 (mitogen-activated protein kinase 6)
- RPL30 (ribosomal protein L30)
- SSR1 (signal sequence receptor subunit 1)
- HSPB1 (heat shock protein family B (small) member 1)
- PSMD6 (proteasome 26S subunit, non-ATPase 6)
- TOP1 (DNA topoisomerase I)
- MT-ND4L (mitochondrially encoded NADH 4L dehydrogenase)
- CCT4 (chaperonin containing TCP1 subunit 4)
- MTRNR2L1 (MT-RNR2 like 1 (pseudogene))
- HSPH1 (heat shock protein family H (Hsp110) member 1)
- SLC3A2 (solute carrier family 3 member 2)
- GSTM3 (glutathione S-transferase mu 3)
- MT-ATP6 (mitochondrially encoded ATP synthase 6)
- PSMD12 (proteasome 26S subunit, non-ATPase 12)
- VMP1 (vacuole membrane protein 1)
- NOMO3 (NODAL modulator 3)
- RSL24D1 (ribosomal L24 domain containing 1)
- RPS24 (ribosomal protein S24)
- RPL38 (ribosomal protein L38)
- PAWR (pro-apoptotic WT1 regulator)
- PRELID3B (PRELI domain containing 3B)
- RPL5 (ribosomal protein L5)
- ALDOA (aldolase, fructose-bisphosphate A)
- BTN3A3 (butyrophilin subfamily 3 member A3)
- PRLR (prolactin receptor)
- RPL9P8 (ribosomal protein L9 pseudogene 8)
- TPD52 (tumor protein D52)
- TPT1 (tumor protein, translationally-controlled 1)
- PGAM4 (phosphoglycerate mutase family member 4)
- TFF1 (trefoil factor 1)
- DSTN (destrin, actin depolymerizing factor)
- RPL14 (ribosomal protein L14)
- PTP4A1 (protein tyrosine phosphatase 4A1)
- KRT19 (keratin 19)
- RPL7 (ribosomal protein L7)
- EEF1B2 (eukaryotic translation elongation factor 1 beta 2)
- CTSD (cathepsin D)
- HSP90B1 (heat shock protein 90 beta family member 1)
- HSBP1 (heat shock factor binding protein 1)
- PDIA6 (protein disulfide isomerase family A member 6)
- LDHA (lactate dehydrogenase A)
- STT3B (STT3 oligosaccharyltransferase complex catalytic subunit B)
- MTATP6P1 (MT-ATP6 pseudogene 1)
- SLC7A5 (solute carrier family 7 member 5)
- SERPINA3 (serpin family A member 3)
- MT-ND2 (mitochondrially encoded NADH dehydrogenase 2)
- RPS13 (ribosomal protein S13)
- CANX (calnexin)
- MGST1 (microsomal glutathione S-transferase 1)
- CCND1 (cyclin D1)
- RPL32 (ribosomal protein L32)
- ATP5F1E (ATP synthase F1 subunit epsilon)
- RPL36AL (ribosomal protein L36a like)
- VDAC1 (voltage dependent anion channel 1)
- UBA52 (ubiquitin A-52 residue ribosomal protein fusion product 1)
- TXNRD1 (thioredoxin reductase 1)
- BZW1 (basic leucine zipper and W2 domains 1)
- MT-ND3 (mitochondrially encoded NADH dehydrogenase 3)
- CDV3 (CDV3 homolog)
- MTRNR2L12 (MT-RNR2 like 12 (pseudogene))
- GPD1L (glycerol-3-phosphate dehydrogenase 1 like)
- MT-CO1 (mitochondrially encoded cytochrome c oxidase I)
- PDCD4 (programmed cell death 4)
- NHERF1 (NHERF family PDZ scaffold protein 1)
- DICER1 (dicer 1, ribonuclease III)
- ANXA2 (annexin A2)
- MT-ND5 (mitochondrially encoded NADH dehydrogenase 5)
- PGK1 (phosphoglycerate kinase 1)
- RPS3A (ribosomal protein S3A)
- RPL26 (ribosomal protein L26)
- MT-ND6 (mitochondrially encoded NADH dehydrogenase 6)
- COXFA4 (cytochrome c oxidase associated subunit FA4)
- SERPINA5 (serpin family A member 5)
- PLOD2 (procollagen-lysine,2-oxoglutarate 5-dioxygenase 2)
- DSP (desmoplakin)
- SPTSSB (serine palmitoyltransferase small subunit B)
- AGR2 (anterior gradient 2, protein disulphide isomerase family member)
- BASP1 (brain abundant membrane attached signal protein 1)
- RPL37A (ribosomal protein L37a)
- HMGN1 (high mobility group nucleosome binding domain 1)
- MT-CO3 (mitochondrially encoded cytochrome c oxidase III)
